Gene set: 6hr puromycin aminonucleoside
Species: Rattus norvegicus
Database: Enrichr library TG GATES 2020
Set type: genes differentially expressed in rat or human cells and tissues after a compound
Resource: https://toxico.nibiohn.go.jp/english/

Genes (796):
Abca1, Abcb1a, Abcc2, Abcc8, Abcd3, Abcg5, Abcg8, Ablim3, Abtb3, Acaca, Acer2, Acly, Acot12, Acsl1, Acvr1, Adamts7, Adar, Adgre5, Adgrl2, Adgrv1, Adipor2, Adra1b, Aen, Afp, Agrn,
Ahctf1, Aida, Aimp2, Ak4, Akap8l, Akr1c3, Amigo2, Amn1, Ank3, Ankh, Ankrd44, Ankrd46, Anxa2, Aopep, Ap1s3, Ap3m1, Ap3m2, Apaf1, Apol7a, Apol9a, Aqp1, Aqp8, Arhgap42, Arhgap6, Arhgef19,
Arl4a, Arpp19, Asns, Atf4, Atp11c, Atp23, Atp2b2, Atp5if1, Atrn, Axl, B3galnt1, Bambi, Batf, Bbs1, Bbs9, Bcas3, BCL2A1A, Bcl2l1, Bcor, Bean1, Bmf, Bmp4, Bmp6, Bop1, Bpgm,
Brcc3-ps7, Btbd3, Btg1, Btg2, Btg3, Bud23, Bzw1, Bzw2, C1galt1, C1h16orf54, C1qtnf1, Ca3, Cacna1f, Card19, Casp12, Casp3, Casp4, Casp7, Cav2, Cbx1, Cbx5, Ccar1, Ccdc137, Ccdc181, Ccdc68,
Ccdc9b, Ccl24, Ccl3, Ccl4, Ccl9, Ccn2, Ccnc, Ccng1, Ccp110, Ccr1, Cd14, CD244A, Cd276, Cd38, Cd44, Cd47, Cd48, Cd93, Cdc42ep5, Cdc50b, Cdk14, Cdkn1a, Cebpd, Cebpz, Cemip2,
Cep164, Cep78, Cers6, Cgnl1, Cgref1, Chi3l1, Chka, Chn2, Cisd2, Cklf, Cks1b, Cks2, Cldn10, Clec4f, Cmpk2, Cndp1, Cnksr3, Cnn3, Cnnm4, Cnpl, Cobl, Cobll1, Col8a1, Colec12, Coro1a,
Cpap, Cpsf6, Crbn, Creb3, Creb3l1, Crem, Cryl1, Csf3r, Cst7, Cstf2, Cth, Ctps1, Ctsl, Cttnbp2nl, Cul2, Cxcl11, Cxcl16, Cxcl9, Cyba, Cybb, Cyp7a1, Cyp8b1, Cyria, Dab1, Dbnl,
Dcaf6, Dclre1b, Dcp2, Ddit4, Ddx21, Ddx60, Det1, Dhrs3, Dhx57, Dhx58, Dmxl1, Dram1, Drosha, Dsc2, Dusp14, Dusp6, E2f5, Ebi3, Ecscr, Edil3, Eepd1, Efna5, Egr1, Lbp, Eif1ad,
Eif4e3, Eif6, Elapor1, Elovl5, Enc1, Enpp2, Enpp4, Entpd2, Eogt, Eola1, Epb41, Erg28, Errfi1, Esm1, Esrrg, Etnk2, Evi2a, Extl1, Ezr, F2r, Fabp7, Fam110c, Fam89a, Fbxw7, Fcgr3a,
Fchsd2, Fcnb, Fgr, Fkbp5, Fn3k, Fndc3b, Foxa2, Foxa3, Foxh1, Foxn3, Fxyd1, Fzd4, G3bp1, G3bp2, Gabarapl1, Gadd45b, Galnt4, Gart, Gbp2, Gbp7, Gca, Gck, Gclc, Gde1, Gemin8,
Ghitm, Ghrl, Gjb2, Gldc, Glyat, Glyctk, Gnai3, Got1, Gpam, Gpcpd1, Gphn, Gpkow, Gpnmb, Gpr19, Gpr68, Gramd4, Gtpbp3, Gtse1, Gucy1b2, Gulp1, H1f10, H2AW, Hamp, Hck, Hcls1,
Hdhd3, Heatr4, Herc6, Hes6, Hivep1, Hnf1a, Hnrnpd, Hnrnpdl, Hook3, Hopx, Hpgd, Hpgds, Hrk, Hsd17b2, Hsdl2, Hsph1, Ibtk, Id1, Ifgga2l1, Ifi44, Ifi44l, Ifih1, Ifit2, Ifit3, Ifitm3,
Ifnar1, Ifngr2, Ift122, Ift70b, Ift81, Igsf6, Igtp, Ikbkb, Il10rb, Il13ra2, Il15, Il18bp, Il1r2, Il1rn, Il2rg, Il33, Il7, Ildr2, Ilf3, Inpp1, Insig2, Ints2, Irak3, Irf7, Irf9,
IRGM1, Irx1, Isg15, Isg20, Islr, Itgal, Itgav, Itgb3, Jak2, Jak3, Jam3, Jarid2, Josd2, Jpt2, Jund, Kars1, Khdrbs3, Kiaa1671, Kif16b, Klf12, Klf13, Klhdc7a, Klhl23, Klhl42, Krcc1,
Kynu, Lama3, Lamc2, Large1, Lcn2, Lcp1, Ldhd, Ldlrad4, Lgals3bp, Lgals9, Lgr4, Lig4, LILRB4A, Lin7a, LOC100366216, LOC100910973, LOC100912167, LOC100912449, LOC100912606, LOC102546784, LOC102549203, LOC102550824, LOC102554796, LOC120102855, LOC134484068,
LOC290071, LOC500013, Lonp2, Lox, Lrp11, Lrp5, Lrrc8d, Ltbp1, Ly6e, Lypd8l1, Lyrm2, Lysmd2, Lyst, Lyz2, Mab21l2, Mad1l1, Magee1, Marcks, Mau2, Mboat1, Mbtps2, Mcm10, Mdm2, Med21, Mettl15,
Mgll, Micall1, Mitd1, Mkks, Mmd2, Mmp12, Mmp8, Mocos, Morc2, Mov10, Mrc1, Mrps33, Msl3l2, Msn, Mt2, Mtfp1, MUP8, Mvp, Mx1, Mx2, Myadm, Mybl1, Myc, Myl4, Myorg,
Mzt2, Nampt, Nat8, Ncf4, Nckipsd, Ndufaf7, Nectin3, Negr1, Nek6, Neurl3, Nfatc2, Nfia, Nfib, Nfil3, Nfkb2, Nfx1, Nherf1, Ninj1, Nlrc5, Nmi, Nop16, Npdc1, Nr1h4, Nr3c1, Nr3c2,
Nras, Nrep, Nt5c3b, Nt5e, Ntng1, Nudt13, Nutf2, Oas1a, Oasl2, Odc1, Ogfr, Olr59, Onecut1, Onecut2, Orc3, Orm1, Osbpl11, Osbpl1a, Osgin1, Osgin2, Ostm1, Otulinl, P2rx4, Pa2g4, Paip1,
Pak1, Palmd, Pals2, Paqr8, Paqr9, Pard3, Parp12, Parp14, Parp9, Pcdh18, Pcnx4, Pcsk7, Pctp, Pde3b, Pdk2, Pdk4, Pdzph1, Per2, Pfkp, Pglyrp1, Phlda2, Phlda3, Pias3, Piezo1, Pitpnm1,
Pkia, Pkp4, Pla1a, Plcb1, Plekhh1, Plin2, Plpp3, Plscr1, Plscr2, Plxna2, Pmp22, Pno1, Polr1e, Polr3g, Pparg, Ppcs, Ppfibp2, Ppia, Ppil3, Ppl, Ppm1k, Ppp1r27, Ppp1r3b, Ppp1r9b, Ppp2r1b,
Ppp3ca, Prelid2, Prim2, Prkaa1, Prkab1, Prr13, Prr5, PRSS43, Prune2, Psd3, Psen2, Psma1, Psmb10, Psmb8, Psmb9, PSME2B, Psph, Tep1, Ptgfrn, Ptpdc1, Ptprc, Ptprf, Ptprk, Ptprm, Ptpro,
Ptrh2, Pyroxd2, Qsox1, R3hdm2, Rab11fip4, Rab19, Rab21, Rab27a, Rab40b, Rabep1, Rac2, Ralgps2, Rap2c, Rassf4, Rbl1, Rbm43, Rbm47, Rbms1, Rbms3, Rcan1, Rcbtb2, Rcn1, Rcn2, Rdh14, Reps2,
Retreg1, Rfx5, RGD1559600, Rhbdf1, Rhoc, Rig1, Ripk2, Ripk3, Ripor2, Rnd3, Rnf114, Rnf115, Rnf125, Rnf144b, Rnf168, Rnf213, Ro60, Rora, Rrs1, Rsad2, Rsrp1, RT1-CE5, Rt1-ec2, RT1-M3-1, RT1-N3,
Rtn4rl1, Rtp4, Rxra, S100a10, S100a4, S100a6, S100a8, S100a9, S100pbp, S1pr2, Saal1, Scaf8, Sdc2, Sds, Selenom, Sema4a, Sema4g, Serpina3n, Serpinb9, Sestd1, Setd5, Sh3bgr, Sh3gl3, Shank2, Shb,
Siah2, Siral2, Slc10a2, Slc11a2, Slc13a4, Slc15a3, Slc16a1, Slc22a23, Slc22a25, Slc25a10, Slc25a12, Slc25a21, Slc25a24, Slc25a28, Slc25a48, Slc26a1, Slc2a6, Slc2a9, Slc35f6, Slc39a10, Slc39a3, Slc39a6, Slc3a2, Slc44a1, Slc4a7,
Slc5a3, Slc66a3, Slc9a9, Slco1a6, Slco1b2, Slco2a1, Slco2b1, Smagp, Smarca2, Smarcd2, Smg5, Smoc1, Smpd3, Smpdl3b, Smtnl2, Snx10, Socs2, Sod2, Sorbs2, Sox6, Sp140, Spag9, Spic, Spice1, Spidr,
Spring1, Srd5a3, Srgn, St3gal6, Stac3, Stag2, Stap2, Stard13, Stard4, Stat1, Stat2, Stat3, Steap4, Stfa2l2, Ston2, Sult1e1, Sult2a2, Sun2, Syncrip, Synj2, Sys1, Taf1, Tagln2, Tank, Tap1,
Tap2, Tars1, Tbx3, Tcf7l2, Tent5c, Tgm1, Tgm2, Thbd, Them4, Thnsl1, Thoc5, Thrb, Timm10b, Timp1, Timp3, Tirap, Tle1, Tlr1, Tlr2, Tlr7, Tmbim7, Tmcc3, Tmco4, Tmem106a, Tmem177,
Tmem178a, Tmem252, Tmem39a, Tmem41a, Tnfaip2, Tnfaip8, Tnfrsf11b, Tnfrsf1a, Tnip2, Tom1l2, Tomt, Tor1b, Tp53inp1, Tpcn2, Tprn, Tradd, Trafd1, Trak1, Trib3, Trim2, TRIM34B, Trim5, Trio, Tsc22d1, Tsc22d3,
Tspan12, Tspo, Ttc9c, Ttpal, Tubb4b, Tubb6, Tulp3, Tyms, Uba7, Ube2g2, Ube2h, Ubr2, Ubxn2a, Ugp2, Ugt2b34l1, Upb1, Upp1, Urad, Usp18, Vars1, Vcan, Veph1, Vgll4, Vipr1, Vps13b,
Vps26b, Wars1, WDR20RT, Wfdc21, Wipi1, Wnk1, Wwc1, Yars1, Zbtb20, Zeb2, Zfas1, Zfhx3, Zfp143, Zfp189, Zfp207, Zfp213, Zfp612, Zfp688, Zfr, Zmat3, Zng1a
